# CDK8 knockdown 96h A375

Organism: Homo sapiens
Source: Enrichr library L1000 Kinase and GPCR Perturbations
Set type: genes differentially expressed after knockdown, knockout, mutation or overexpression of the named gene
Resource: https://clue.io/

Up-regulated or higher (300):
ADD2 ZNF839 FAM106A NIPAL3 PKDREJ ADCYAP1R1 TAS2R7 HCN4 LINC02249 ATPAF2 BRD9 RPL37 SMG6 OBP2A ITGBL1 BMP8A DCAF4 ZIC4 CSH1 SYT12 RASGRP2 C19orf73 FN3K APC2 MAPK8IP2
KSR1 ZBTB24 COPS2 SCMH1 PRPSAP2 BMP8B KCNA4 CEP57 B9D1 C16orf95 WNT3 SURF2 LSM14A RPL27 NEK9 RPS2 NPAP1 RPS15 MLLT10 FAM76A DBF4B ASTN1 ODZ3 PHF20 MAPK4
TCP1 GH1 KRT84 BRSK2 EEF1A1 GRID2 LARP4B KDM3A CHRNA6 SLITRK2 MYCT1 HUS1 OR7C1 IFT57 EPB41L5 NR5A1 PHEX ACVR1B PSMD9 BTRC ZNF667 VENTXP1 FXN KXD1 ZNF576
DNAAF8 KIF21B DDO COBLL1 RANBP3 CDX4 PLCB2 GAD2 ANGEL1 NRTN MEAK7 ROS1 KLHL25 GCK RIC3 TAL1 MAP7 LINC01565 GARRE1 ZNF510 PI15 GABRA4 RFX1 SNAI1 EDN2
MINK1 SLC25A42 HRH2 S100A6 RPL39 APAF1 RBM26 LIPE NXPH4 MRPL19 THRB TNR TNKS ADGRB3 CNR1 SLC24A2 SHMT1 SMIM8 ZFR2 RAB40A RLBP1 CROCCP3 MTCL2 DDA1 TCF20
NAALAD2 HAB1 NEUROD4 TAS2R3 BLCAP SSX7 IL13RA1 MCFD2 ADAM30 NRXN1 EXOC7 GHRHR FOXP3 DSTYK ZNF154 DCC GARNL3 SCAPER ITSN1 ZNF41 NCOR1 CSH2 LOC729164 SPTLC2 MTMR3
SDHD GPER1 NLGN3 TMEM120B ZFP2 SLC8A1 GABRR1 GRIA4 ARFGEF2 XKR8 CSHL1 N4BP2L1 FAM86C1P SREBF2 DHX34 ARL4D LCOR UTP14C TP53BP1 KCNJ10 HMCES RPS23 PIGL GUCY1A2 SGCD
DNAJC4 GYPE TRPC6 ZNF224 MYT1L CEP104 GOSR2 PEX11B POU6F1 SPATA6L RPL5 MGC13053 AGRP OCLM NFX1 RYK PCDHGC3 PPFIBP2 CCDC82 SLC4A5 EXOG ARNT L3MBTL1 CHRNE VPS50
GH2 INE1 IVD ST8SIA3 LOC100130741 RPL21 PQBP1 PKN2 BAG5 C2CD3 KLF8 CRIP1 PPP5C MIR600HG RAP2B SEC63 SRPK2 TOM1L2 RPLP2 NENF ZCCHC4 METTL16 KLHL35 MGC2889 OGFOD3
G6PC2 RPS15A EXTL3 HRH3 OR3A3 MC3R MIER2 TBX2 CCDC22 FSHB FLJ20712 RPSA RARB PPIEL RRN3P1 APBA1 RSU1 KCNH4 MORC1 AVPR1A NEU2 RIMS2 ANKRD34C MYBBP1A RPS12
TPM1 DLGAP4 LOC100506571 CDC40 RTCA ARL2BP LPA DTX2P1-UPK3BP1-PMS2P11 THTPA SNX13 SUN1 GID4 LIAS SIK2 PRKAG2 APBA3 MAU2 PCDHGA9 KCNIP2 CEP41 SNAPC3 TAF1 GOLGA6A DLAT ST8SIA1
SEZ6L NPFF PTGS2 OR1D2 FNDC3A PRKD2 COLEC10 HAUS2 FAM215A CACNA1B SUGP1 GTF2F1 IFNA1 DISC1 OGFR GPLD1 SOCS3 RPS27 ARMC6 KCNIP1 SCGN KDM5A CBL ADRA1A TUBGCP4

Down-regulated or lower (300):
ABCB11, ABCD1, ACTN3, ADAM3A, ADAM5, AGGF1, AKIRIN2-AS1, ALDOAP2, AMBRA1, AMELY, ANKRD2, ANXA2, AP5S1, APOM, ARFGAP2, ARMC8, ASCL2, ATAD5, ATG13, ATG9A, ATP1B4, ATP2B3, ATP6V0A2, ATP6V0B, ATP8B2,
ATRN, B3GALT5, B3GAT3, B4GALT7, BAG6, BPNT1, BRD7P3, BTBD7, BTC, BUB1, C1R, CABP2, CACNA1S, CACNB1, CASR, CAV3, CCDC144A, CCDC33, CCHCR1, CCL27, CCNJL, CCT8L2, CDK2, CDKAL1, CDY1,
CFL1, CLCN1, CLSPN, COX8A, CRYBA1, CUL3, CUTC, CYP2A7P1, CYP2B6, CYP2C19, CYP2R1, CYP2U1, CZIB, DELEC1, DGCR8, DIAPH2-AS1, DNAH2, DNAJC28, DNM1, DOC2B, DOCK5, E4F1, ECH1, EDRF1, ELOA2,
EMX1, ENOPH1, ENOX2, ENTPD2, EPHB2, F2RL3, FAM182B, FAM234B, FAM66D, FBXL18, FGFR4, FLJ11292, FMO6P, FOXD2, GJB3, GLRA1, GNAT1, GOLGA2P5, GPR32, GPR75, GRIN2B, GRTP1, GSN-AS1, GTPBP10, GUCY1B2,
GYS1, H2BC11, H2BC14, H2BC15, H2BC3, H4C1, H4C6, HGC6.3, HLA-A, HNF4G, HOXD12, HSF2BP, HTR1D, HTR5A, IFT140, IFT46, IMPG2, IRS4, ITGA9, KAT8, KBTBD4, KCNN1, KIAA0509, KPNA1, KRT35,
KRT83, KRT8P12, LAMB4, LARGE1, LBX1, LCT, LDHAL6B, LIME1, LINC01587, LLPH, LOC100131298, LOC100287590, LOC100294145, LOC282997, LOC51145, LOC57399, LOC729799, LRRC37BP1, LRRC41, LRRC75B, LTBP3, LUZP1, MADD, MBD2, MCF2L,
MELTF, MIA2, MKRN7P, MROH9, MTMR10, MTMR7, MUL1, MXD3, MYH8, NAA11, NAGLU, NBL1, NECTIN1, NEUROD6, NFKBIA, NIN, NKIRAS2, NKX6-1, NSD1, NSUN7, OCM2, OPN3, OR10C1, OR10H2, OR2J3,
OR52A1, OR7E14P, OR7E156P, OR7E24, OSGIN2, OTUD7B, PAGR1, PAX8, PCDH1, PCSK6, PDPK1, PFDN6, PFKP, PFN1, PGP, PHF24, PHF7, PIN1P1, PIWIL1, PLEKHH3, POLD1, POLR1C, POLR2C, POLR3F, POU3F4,
PPBPP2, PPEF2, PPFIA4, PPIAL4A, PPP4C, PRDM16, PRKAA2, PRKN, PRY, PSMC4, PTPN1, PYHIN1, RACK1, RAPSN, RASSF8, RECQL4, RECQL5, RGL1, RHOG, RIBC2, RIPOR1, RNF31, RPL30, RPL7A, RPS2P45,
RPS4X, RPS6, SCAND2P, SCN11A, SCTR, SEC61A1, SEMA3B, SGCA, SKIL, SKP1, SKP2, SLC14A2, SLC15A1, SLC19A4P, SLC25A4, SLC2A8, SLC35B1, SLC5A12, SLC7A9, SLC9A8, SMG7-AS1, SMIM2, SMPD1, SOX14, SPACA1,
SPATA31F2P, SPHK2, SQSTM1, SSTR5, ST3GAL4, SYCP1, SYN3, TAFAZZIN, TAX1BP3, TBC1D2B, TBX1, TBX10, TCEA2, TCL6, TCP10L, TFDP3, TFIP11, THOC5, TIMELESS, TIMM8A, TM4SF5, TM9SF1, TMC7, TMEM209, TMPRSS5,
TNK1, TNP2, TPRA1, TRAF6, TRBV10-2, TRPC7, TSC22D2, TSR3, TUBA4B, UBA7, USP32, USP49, VPS16, VPS33B, WDR55, WWP2, ZBTB48, ZCCHC10, ZFY, ZNF24, ZNF324, ZNF484, ZPR1, ZSCAN12, ZSCAN32
